# AZ505

Organism: Homo sapiens
Source: Harmonizome dataset DeepCoverMOA Drug Mechanisms of Action
Set type: drug perturbation
Association: gene-small molecule associations by differential expression of gene following small molecule perturbation
Measurement: protein expression by mass spectrometry

High expression (100):
ERVK3-1 APOB PAH TSPAN3 NCOA4 NDFIP1 LAPTM4A SCD SYNGAP1 NBR1 NDFIP2 CELSR1 TMEM59 HMGCR MAP1LC3B2 LRP10 FDFT1 TAX1BP1 CD63 INPP5J HMGCS1 ITM2C ZNF354B ITM2B MT2A
IDI1 PLEKHB2 PTTG1IP PCSK9 TMEM248 RNF130 ATE1 SLC38A2 SQLE MSMO1 PLEKHB1 RNF149 SLC45A1 MT1X TNFRSF21 APOE PLPP2 SQSTM1 DHCR7 ZNF714 FGFR4 TNFRSF10D SOCS7 MAST2 MT1E
SPINT2 MCOLN2 LSS ERICH5 MVK STYK1 RNF168 APLP2 IFNGR1 CLIC3 ACVR2A HSD17B7 BMPR2 NOTCH3 SNCA FTH1 CERK TMEM231 CYP51A1 TGFBR1 B4GALT5 FADS1 RNF145 MT1L JAG1
CYBRD1 DDN BTBD8 LRP12 TBL1XR1 MPZL2 FAHD1 MT1F NR1D2 TMEM263 LDLR MYRF CUBN FTL CEMIP TMEM200A ACSS2 LPIN1 ZEB1 DHCR24 KCNN4 LTBP3 FAT3 SLC30A1 ENPP5

Low expression (100):
KMT2B, TRIM29, CUX2, CPN1, ALPK3, GREB1, DNAAF9, WDR5B, KCNK5, NMU, IGFBP5, TTN, ZBTB38, ZRANB1, FASTK, DENND3, PRR3, IGFBP3, JPT1, FSIP2, FLNB, MRPL16, CCDC15, MRPL50, MRPL30,
PAG1, H3C1, KLHDC10, MRPL28, C5orf34, MT-ATP6, PPT1, IGFBP6, MRPL52, RAD54L, NAAA, ASAH1, C2CD2L, SPPL2A, MRPL21, CLASP1, EID2, MRPS18A, ARID3B, MRPL13, KIAA1958, GAB1, FAM89A, MRPL23, UCK1,
MRPL24, ZDHHC3, GK5, HSBP1, TIMM10, ODC1, CD22, COX7A2, CCN1, AZGP1, ATP6V0A1, MRPL51, VCF1, ZNF711, MRPL17, CYBA, TNFAIP1, HSPA12B, MRPL41, POLR1H, FGB, RPL37, MRPL37, PRG4, CCNQ,
NCKAP5L, MT-CO2, MRPL57, HMGB2, SP100, TFPI, UQCRFS1, MRPL39, KDF1, GAS2L1, MRPL22, MRPS24, MRPL33, SELENOW, NFYA, DNM1L, HERC3, COA5, DKK1, VAPA, RIBC2, MRPL2, MRPL9, MRPS33, ADCY10

Link: https://pubchem.ncbi.nlm.nih.gov/compound/24961094
